# BRD-A19500257_geldanamycin_SKBR3_24_h_3.33_um

Organism: Homo sapiens
Source: Harmonizome dataset LINCS L1000 CMAP Signatures of Differentially Expressed Genes for Small Molecules
Set type: small molecule perturbation
Association: gene-small molecule associations by differential expression of gene following small molecule perturbation
Measurement: gene expression by L1000 assay

Increased expression (158):
1060P11.3, A2M, ABAT, ADGRG6, ADGRL2, AFF1, AGR2, AHSA1, AKAP13, AKAP9, ALDOB, ARHGAP29, ATF7IP2, BAG3, BCL6, BEX3, BLNK, BRD8, C1orf115, C1orf54, CAV1, CCDC28A, CCNG2, CDC14B, CES1,
CGA, CLDN8, CLEC11A, COBL, COL1A2, CPD, CPS1, CRYZ, CXCL13, DKK1, DNAJB1, DNAJB6, DST, EDN3, EGF, ELAPOR1, ELF5, EPM2AIP1, ERBB4, EXPH5, FAM13A, FBXW2, FNBP1, FOXD1, FOXJ3,
FST, FTO, FXR1, FZD2, GATM, GFOD1, GNE, GOLGB1, GOLM1, GPNMB, GRAMD2B, GSTM3, GUSBP11, HMGCS2, HSPA1A, HSPA2, HSPA6, HSPB8, HSPD1, HSPE1, IFITM1, IFITM2, IGFBP1, IGKV1-5, IGKV4-1,
IGLV2-23, INSR, ITM2C, ITPRID2, JARID2, JMJD6, KCNJ16, KCNJ2, KIF2C, KNG1, KRT18, LAMB1, LDHB, LRP12, MAN2A1, MAOA, MATN2, MBNL2, MGLL, MMUT, MYO6, N4BP2L2, NFAT5, NRIP3, NUCB2,
NUDT9, OBSL1, OLA1, OLFML3, OXTR, PDCD4, PERP, PGAP1, PLAGL1, PLCB4, PTGER4, PTPN13, PVALB, QPRT, RARRES1, RBM39, RBP1, RELN, RGS5, RND3, RNF128, RPL31, RSRP1, SATB1, SCPEP1,
SCUBE2, SDCBP, SEL1L, SELENOP, SF3B1, SFRP1, SGCB, SLC26A3, SLC35A3, SLC3A1, SLC5A3, SPAG16, SPINK1, STC2, TBC1D8, TBL1X, TBX3, TENT5A, TFPI, TGM2, TMT1A, TPBG, TSPAN6, TUG1, TXNIP,
VEGFA, VWA5A, XBP1, ZBTB38, ZKSCAN1, ZNF292, ZNF451, ZNF652

Decreased expression (142):
- LOC100505650
- SNN (stannin)
- THBS2 (thrombospondin 2)
- CYTH1 (cytohesin 1)
- JAG1 (jagged canonical Notch ligand 1)
- SYNGR3 (synaptogyrin 3)
- COL1A1 (collagen type I alpha 1 chain)
- RAB5IF (RAB5 interacting factor)
- COL5A1 (collagen type V alpha 1 chain)
- NXT1 (nuclear transport factor 2 like export factor 1)
- SCD (stearoyl-CoA desaturase)
- GOLGA8B (golgin A8 family member B)
- NQO1 (NAD(P)H quinone dehydrogenase 1)
- TRD (T cell receptor delta locus)
- PNP (purine nucleoside phosphorylase)
- OSBPL3 (oxysterol binding protein like 3)
- PRSS2 (serine protease 2)
- CSGALNACT1 (chondroitin sulfate N-acetylgalactosaminyltransferase 1)
- SNRNP25 (small nuclear ribonucleoprotein U11/U12 subunit 25)
- MFHAS1 (multifunctional ROCO family signaling regulator 1)
- MRPS16 (mitochondrial ribosomal protein S16)
- IER3 (immediate early response 3)
- GALE (UDP-galactose-4-epimerase)
- STUB1 (STIP1 homology and U-box containing protein 1)
- HNMT (histamine N-methyltransferase)
- PAFAH1B3 (platelet activating factor acetylhydrolase 1b catalytic subunit 3)
- CYB561 (cytochrome b561)
- COMP (cartilage oligomeric matrix protein)
- CORO1A (coronin 1A)
- GGCT (gamma-glutamylcyclotransferase)
- EMP1 (epithelial membrane protein 1)
- ASRGL1 (asparaginase and isoaspartyl peptidase 1)
- HHEX (hematopoietically expressed homeobox)
- KLF2 (KLF transcription factor 2)
- YBX3 (Y-box binding protein 3)
- ABLIM1 (actin binding LIM protein 1)
- TM4SF1 (transmembrane 4 L six family member 1)
- PRKCD (protein kinase C delta)
- ID1 (inhibitor of DNA binding 1)
- RBM34 (RNA binding motif protein 34)
- NRN1 (neuritin 1)
- LMCD1 (LIM and cysteine rich domains 1)
- SFRP4 (secreted frizzled related protein 4)
- S100A9 (S100 calcium binding protein A9)
- IFRD2 (interferon related developmental regulator 2)
- DNAJA3 (DnaJ heat shock protein family (Hsp40) member A3)
- POLR3K (RNA polymerase III subunit K)
- CDKN1A (cyclin dependent kinase inhibitor 1A)
- DTL (denticleless E3 ubiquitin protein ligase adapter)
- TWF2 (twinfilin actin binding protein 2)
- CDC45 (cell division cycle 45)
- CILP (cartilage intermediate layer protein)
- MAPK6 (mitogen-activated protein kinase 6)
- CDC25A (cell division cycle 25A)
- SPON1 (spondin 1)
- MELK (maternal embryonic leucine zipper kinase)
- CHST15 (carbohydrate sulfotransferase 15)
- NNMT (nicotinamide N-methyltransferase)
- GPM6A (glycoprotein M6A)
- EIF4EBP1 (eukaryotic translation initiation factor 4E binding protein 1)
- KRT81 (keratin 81)
- KLF4 (KLF transcription factor 4)
- PTGDS (prostaglandin D2 synthase)
- S100A11 (S100 calcium binding protein A11)
- TYMS (thymidylate synthetase)
- SCARB1 (scavenger receptor class B member 1)
- PYCR1 (pyrroline-5-carboxylate reductase 1)
- DUSP4 (dual specificity phosphatase 4)
- DHFR (dihydrofolate reductase)
- ABCC3 (ATP binding cassette subfamily C member 3)
- AMDHD2 (amidohydrolase domain containing 2)
- BHLHE41 (basic helix-loop-helix family member e41)
- HLA-DQA1 (major histocompatibility complex, class II, DQ alpha 1)
- SPP1 (secreted phosphoprotein 1)
- HLA-DQB1 (major histocompatibility complex, class II, DQ beta 1)
- TXN (thioredoxin)
- RRM2 (ribonucleotide reductase regulatory subunit M2)
- PPBP (pro-platelet basic protein)
- CD320 (CD320 molecule)
- ARPC1B (actin related protein 2/3 complex subunit 1B)
- ALOX5 (arachidonate 5-lipoxygenase)
- AEBP1 (AE binding protein 1)
- POLE2 (DNA polymerase epsilon 2, accessory subunit)
- GPD1L (glycerol-3-phosphate dehydrogenase 1 like)
- AKR1B10 (aldo-keto reductase family 1 member B10)
- MYH11 (myosin heavy chain 11)
- CD52 (CD52 molecule)
- CYP1B1 (cytochrome P450 family 1 subfamily B member 1)
- GLRX2 (glutaredoxin 2)
- TFRC (transferrin receptor)
- KLF6 (KLF transcription factor 6)
- SLC5A6 (solute carrier family 5 member 6)
- COL10A1 (collagen type X alpha 1 chain)
- GPRC5A (G protein-coupled receptor class C group 5 member A)
- EZH2 (enhancer of zeste 2 polycomb repressive complex 2 subunit)
- PMEPA1 (prostate transmembrane protein, androgen induced 1)
- SCN3A (sodium voltage-gated channel alpha subunit 3)
- NFKBIA (NFKB inhibitor alpha)
- ENO2 (enolase 2)
- BST2 (bone marrow stromal cell antigen 2)
- FOXG1 (forkhead box G1)
- EML3 (EMAP like 3)
- GIMAP6 (GTPase, IMAP family member 6)
- THBS1 (thrombospondin 1)
- PEA15 (proliferation and apoptosis adaptor protein 15)
- INHBA (inhibin subunit beta A)
- CRIP1 (cysteine rich protein 1)
- OSBPL10 (oxysterol binding protein like 10)
- ADGRG1 (adhesion G protein-coupled receptor G1)
- TACSTD2 (tumor associated calcium signal transducer 2)
- RHOB (ras homolog family member B)
- PRKCH (protein kinase C eta)
- CCN2 (cellular communication network factor 2)
- PRSS3 (serine protease 3)
- DCLK1 (doublecortin like kinase 1)
- DOK5 (docking protein 5)
- ZFP36L2 (ZFP36 like 2 zinc finger CCCH-type)
- MMD (monocyte to macrophage differentiation associated)
- CCL2 (C-C motif chemokine ligand 2)
- TAGLN2 (transgelin 2)
- SLC1A1 (solute carrier family 1 member 1)
- KRT6B (keratin 6B)
- ACTN1 (actinin alpha 1)
- HBB (hemoglobin subunit beta)
- CYCS (cytochrome c, somatic)
- MYBL2 (MYB proto-oncogene like 2)
- NPY (neuropeptide Y)
- PFKP (phosphofructokinase, platelet)
- MMP11 (matrix metallopeptidase 11)
- ITGB1BP1 (integrin subunit beta 1 binding protein 1)
- PLN (phospholamban)
- KRT7 (keratin 7)
- PXMP2 (peroxisomal membrane protein 2)
- CSTA (cystatin A)
- ID3 (inhibitor of DNA binding 3)
- SERPINE1 (serpin family E member 1)
- EXT1 (exostosin glycosyltransferase 1)
- E2F2 (E2F transcription factor 2)
- PPP3CA (protein phosphatase 3 catalytic subunit alpha)
- COL11A1 (collagen type XI alpha 1 chain)
- MARCKSL1 (MARCKS like 1)
- ID2 (inhibitor of DNA binding 2)
